Gene list: amorolfine
Species: Homo sapiens
Database: Harmonizome dataset LINCS L1000 CMAP Chemical Perturbation Consensus Signatures
Set type: small molecule perturbation
Association: gene-small molecule associations by differential expression of gene following small molecule perturbation
Measurement: gene expression by L1000 assay

Increased expression (354):
RASGRF1 DFFB SLC38A7 TBXA2R SLC18A3 TRO TREH GOLGA2P5 ABCB4 SLC27A5 EPB41L5 SLCO5A1 HINT1 ASPSCR1 SNORA21 ADGRF1 MASP2 CNIH3 CLDN15 SOX2 TSPAN14 SPEF1 MUSK CCL16 SLC52A1
FIS1 DIAPH2 RNF19A SYCP1 SLC45A2 GPI ACSL5 UNC5C RHEBP1 RAB40A NDP NCK2 CYP2R1 MMP28 DDX52 MST1 KLKB1 STAP2 MAGEL2 PLOD1 CLDN14 CERS4 CDK6 SPATA6L HSD17B11
CDKN1B SYNGR2 FCER2 PTCD2 PTCD3 UBIAD1 LY6H DUSP2 CYP2C9 F11 NPDC1 RPL10 SRPK1 POU3F4 CCT3 CD207 MTTP XIC FLAD1 DCXR CASK ABCC5 SLC5A6 ATP5MC2 TGFB3
GHRHR ETNPPL C8A TIMM10 DCAF13 P4HTM RPL35A LRPPRC CA5A NAE1 PLXNA1 AMDHD2 ZNF593 P4HB AOPEP CDK10 PPP2R2B ARSD CSK CYP7A1 UQCRH PTPRE DNM1 CETN2 ANKZF1
CORO1C SLC43A3 PCDH12 ATP6V0E2 MROH9 PSMB8 GFER CPNE1 PHACTR1 GPR143 VPS9D1 MICA ALDH7A1 HYDIN TRHR ARL4A EDF1 CAMK1G HSD17B4 NFKBIE GPR25 HCFC1R1 PFKL SLIT1 NOVA2
HEXA PON2 GCM1 LOX CSNK1D SIGLEC15 HOXC4 MCTS1 RETN ZNF576 ABCA6 KLF3-AS1 KCNAB2 HPSE2 ZNF189 GSDMB SPTLC1 CD83 CDH2 TP63 TDRD7 CLEC2B FGF13 M6PR PNPO
ADRB2 NKTR APBB1 PLXNA3 CISH SCAND1 CHST1 TSC22D1 STARD3 SHMT2 GPR22 GNPTAB CDHR5 PRKCH DDX42 SAMD14 RAB5B CCDC88A ABCG5 TCEAL2 CDR1 TRAPPC2L TPRA1 TCTN1 MAD1L1
CNOT2 NACA4P NVL HPR PDE2A ADAMTS7 F10 NHERF1 OR7A17 USP14 KPNA2 GABRD S1PR2 TSNAXIP1 HNF4A PLA1A GSTM4 BICDL1 FASN NAALADL1 POLL RPL36 GPATCH3 PRKAA2 WDR59
EDAR ABR GPLD1 NEK3 CNPY2 AK1 GRIA3 ENTPD7 EIF2B4 LZTS1 HTR1F GNB1L PIWIL1 LAMA3 PKD2L1 IL21R HK1 TFPT ABCB7 BIRC7 HRK RPL39 PDHA1 HAAO ZRSR2
ARID4B SOX30 PKLR CKS2 CLSTN3 ANKRD10 MSRB1 SERPINA10 DNASE2B AKAP17A ERAL1 IGBP1 CYP46A1 PDGFB CDK5RAP3 KCNN4 RIMBP2 ARAP3 TMEM62 NDC1 PPP4R4 ZC2HC1A CPN2 SLCO2B1 KCNH4
HLA-F-AS1 SLC25A14 BAAT IL2RG LILRA4 HMOX2 MPG STAC COL7A1 BEAN1 FGD1 OPRL1 CYP3A4 SNRK PSMB3 CFB ALG3 PEX19 RRP8 LAMP2 CYP2C8 PKDREJ TTC21B RAPGEF3 BCL2L11
SLC6A12 NUDT2 PAX8 GPR39 SLC30A10 CDK12 DNM1L SLC2A2 PVT1 CLN3 RAD51D PLPPR4 PGS1 REC8 STUM SEC61A2 FTL XYLB MUC6 NR1I2 ZNF721 PREB CIITA CTAG2 GPRASP1
MAGED2 PSMB5 GPD2 APEX1 SHB GABBR1 CCT4 PSPN ODAD2 CTPS2 VPS50 MCM2 PDIA6 DCTN3 PILRB CTSZ ZDHHC6 SLFN12 LAMTOR2 DBH OPHN1 IKZF2 HOXB7 ADAMTSL2 ANXA3
RRAGB RBM19 SIGMAR1 GUCA1A MCF2L COL4A5 CCNB2 RBM39 DYRK1B C1orf159 PLEKHA5 CDCP1 MRPS7 MLH1 KCTD17 AGRN SPAG8 MFNG HMHB1 NOD1 KYAT1 SLC22A1 UPB1 DNALI1 RASL12
NOL8 LINC02249 RPL39L DNMBP

Decreased expression (305):
IFNAR1, CASP7, RPS4Y1, TBP, NFATC4, ST8SIA5, YIF1B, E2F2, TBC1D9B, PLSCR1, NFKBIB, KCNG2, CCNA2, NKIRAS2, FGFR3, PCNA, TARBP1, NRTN, BIRC2, CYP11B1, SLC26A2, ZNF668, CAAP1, YBX2, HS2ST1,
GDAP2, CNNM2, ITGAV, SPX, LINC03124, ARHGEF6, KRT36, RBM8A, CD38, ATP8B4, GNAS, KCNJ5, PGAM1, SOHLH2, TNNT1, TAS2R1, CYP27B1, TYMS, NOVA1, PAQR5, TBC1D19, NR0B1, ZNF250, IL5, SOX10,
CTBS, NPR3, ART3, USP2, QTMAN, NCF4, TRMT13, EIF1AY, DOCK5, CLIC1, GPR12, RBPJ, ELK3, PDE7B, ATP10B, DOT1L, ZNF550, SLC11A1, SLC35A3, DR1, PGRMC2, PRKD3, VPREB3, HLTF, MINDY3,
KCNMB2, STK17B, FAM149B1, MIEF1, FANCI, PNLIPRP1, GLB1L2, FOXN3, WDR77, KSR1, IL18R1, ZNF281, SERPINB13, SH2D3C, FUT3, IGFBP5, NXN, BRCA1, RIPK1, KCNQ1, CCDC69, CXXC4, PLSCR3, DNAH2, GADD45B,
CRB1, MIR22HG, HSPA13, MAGEA4, EIF4E2, ELL, GRIK1, OSBPL1A, ZBED2, RCAN3, SECTM1, SLBP, PPM1E, KIF3B, TIAM1, TRPM6, MMP10, C22orf46P, U2AF1, KIAA0232, FBXL18, SRGAP3, NEBL, EPHB2, CCP110,
SNAP25, OR1A1, DYNC2H1, RUFY1, HDDC2, DYNLT3, CRYAB, ARHGEF40, TRAT1, DKKL1, ICOS, CCR4, WBP1L, ALOX5, SEMA7A, TIMM22, ONECUT1, NPTX1, ETFDH, MAPRE1, SIRPB1, CYP21A2, MAN1A2, GATA1, ARHGEF9,
SH3BGRL, DSCC1, VPS54, KLK14, FXYD2, MAST1, TCP11L1, ITIH5, ING2, TRPV5, E2F1, RBMY2FP, MCC, CD14, MC2R, KIF13B, C6orf47, ZNF354A, CYP26B1, DDX27, PHACTR2, COX6A2, MAP2K4, UTP3, TMBIM1,
EPB41L1, LINC01260, EIF2S1, FAM20B, HIPK2, CFAP298, SOS2, UBE2G1, B4GALT6, ZNF814, SH3GLB1, UBA5, H2AP, PACS2, SHISAL1, LTN1, ADI1, CD163, CD4, PCDHGC3, TMEM80, PALS1, DCAF6, PCNX1, COX16,
ST8SIA3, AMPD1, RAB28, CSF2RB, MAPK7, CLDN17, WNT6, RNF141, OVOL2, MARK3, POLDIP2, MCFD2, ZNF8, IFT54, HSPB6, KCNA2, IL12RB2, KLF2, SEC23B, FRYL, FCGR2A, NKX3-2, ZBED4, LINC00574, MTNR1B,
TRAF3, CR1, ANO2, NF2, MCM6, B3GALT4, LARP4B, HNRNPL, SLC13A3, XKR8, TOR1B, EVI5, CASP5, CR2, FGFR2, IL33R, GSTZ1, PPID, C8orf33, ZNF467, ITGA4, NR1H2, ACAA2, GEMIN4, ESRRG,
FBXL5, BTG2, TSPAN4, FSCN3, PIGV, KDM5B, NHLH1, FIBP, MYH4, SLC6A9, VTI1B, CD300A, YES1, STATH, MC3R, CHRNB3, PDE12, PIK3C3, FRMD8, CCT8, SNTB2, SNTA1, POLR2D, VAPA, DNAJC4,
KRT23, TBC1D1, EIF2B2, IDS, TCL1A, EPN2, PDE1C, TRIP4, RPL4, TRIP11, TACC3, NINL, IL1RAPL2, EFR3B, CBFA2T3, REN, DNAJC24, CTF1, HSPA1L, TMED7, ZNF271P, EN2, TSPAN12, CLCNKB, ELP1,
TECPR2, CACNA1I, QDPR, GRB10, EHBP1
